Set: CPD003 MCF7 6H-telmisartan-10.0
Species: Homo sapiens
Database: Enrichr library LINCS L1000 Chem Pert
Set type: genes differentially expressed after treatment with a drug or compound
Resource: https://clue.io/

Up-regulated or higher (54):
ABCC3, ADO, AKIRIN2-AS1, AKR1A1, ALDH6A1, AMACR, AP3D1, ARHGAP19, ARHGAP22, ASS1, ATN1, ATP8B2, CDC42EP1, CDS2, CHRD, CLN8, COCH, COMT, CRYGC, DCUN1D4, DDR1, DNAJB4, DTNA, EIF3M, EIF4E,
EPHA3, EPHB2, ETS2, FN1, GAB2, GNAI3, GNL3L, GRB10, HAVCR1, HFE, IDH3G, IPPK, ITIH4, KAT7, KHDRBS3, KIF20A, KLHL27, PLA2G2E, PLCE1, PRY, PSMA7, PTPN6, SIDT2, SNX13, TDRD3,
TM9SF2, WASHC4, ZNF274, ZNF83

Down-regulated or lower (90):
CXCR4, HLTF, IL17RC, AP1M2, LRCH1, BCAT2, ID2, ZNF329, TRMT5, AGO2, FGF14, COASY, CREBL2, AFF1, SYNGR3, MINDY1, RASGRP2, ASGR2, DIP2A, PUM2, RBM15B, AVEN, DHRS2, ACSL1, ENDOU,
GZMK, OTUB1, SMNDC1, GP2, SKP1, DPYD, CLSTN1, FAM135A, ACSBG1, TMEM115, RXYLT1, LOC100508797, DARS1, BAD, CADM3, IARS2, OXA1L, TMEM132A, PVRIG, COL8A1, NR2E3, ABHD2, CCL5, ID4, IGFBP1,
TAF4, AGL, ITGA2B, ATP2C1, PPP2R3C, CASP7, PAK6, ATP2A3, AGK, PLEKHH3, FKBP1A, XK, ERG, ZNF355P, TADA3, ATP9A, CASP5, NPAS2, CD24, FUS, DPT, TIMCC, CXCL2, CAPG, TRPM3,
KCNMA1, PPP1R14B, BTK, ARHGAP26, CTTN, ACTB, HSPG2, DCAF11, HLF, PHC1, RRN3, PVR, CPSF7, EXTL3, PSMC6
